# MCF7 ROXADUSTAT 100NM 24H

Organism: Homo sapiens
Source: Enrichr library Sciplex Drug Perturbation Signatures 2025
Set type: genes differentially expressed after treatment with a drug or compound
Resource: https://jaspar.elixir.no/

Up-regulated or higher (500):
ABHD12, ABHD2, ABL1, ACACA, ACAP2, ACOT7, ACTN4, ACTR3, ADAR, ADCY9, ADGRL1, AKAP9, AKT1, ALDH18A1, AMBRA1, AMZ1, ANKIB1, ANKRD46, ANKRD52, ANKS1B, APBB2, APPBP2, APRT, ARFGEF3, ARHGAP26,
ARHGDIA, ARID1A, ARL15, ARL6IP1, ARTN, ASAP1, ASAP2, ASH1L, ASXL1, ATG5, ATM, ATMIN, ATP11C, ATP5F1B, ATXN1, ATXN7, AUTS2, AVEN, AVL9, BARD1, BASP1, BAZ1A, BAZ1B, BBX, BCAS1,
BCAS2, BCL2, BICD1, BMP7, BMPR2, BPTF, BRD3, BTBD1, C2CD5, CALCR, CALR, CALU, CAND1, CAP1, CAPZA1, CCAR1, CCM2, CCND3, CCT4, CCT5, CDC123, CDC14A, CDC73, CDK13, CDV3,
CDYL, CELF1, CEMIP2, CHCHD3, CHD4, CHD7, CHD8, CHLSN, CHMP1A, CKAP5, CLDN3, CLIP1, CLNS1A, CMSS1, COA1, COBL, COBLL1, COG5, COMMD10, COX5B, COX6A1, CTCF, CTNND2, CTSD, CUL3,
CUTA, CXXC5, DAD1, DAG1, DBNDD1, DCAKD, DCBLD1, DCUN1D4, DCXR, DDX17, DDX50, DDX56, DENND1B, DENND2C, DGCR2, DGKH, DHCR7, DHTKD1, DHX40, DLG1, DMWD, DNM2, DOCK1, DPP8, DSG2,
DSTN, DSTYK, DTNA, E2F3, E2F7, EAPP, EDA, EEF2K, EEIG1, EGFL7, EHMT1, EIF2A, EIF2AK2, EIF2B3, EIF3B, EIF4G1, EIF4G3, ELAPOR1, ELP2, EMP2, ENO1, ENOSF1, ENSA, EPRS1, ERC1,
ERGIC1, ESR1, EXOC5, EZH2, FAM193A, FANCI, FASN, FBL, FBXO34, FNBP1, FNBP4, FNDC3B, FOXM1, FRS2, FZD6, G3BP1, GAPDH, GAPVD1, GART, GATAD2B, GCH1, GDI2, GFRA1, GGNBP2, GIPC1,
GMPS, GNA12, GNA13, GNAI2, GNB2, GNPDA1, GOLGB1, GON4L, GPATCH2, GPBP1L1, GRB2, GTF2IRD2B, GTF3C2, H1-3, HELZ2, HERC4, HIF1A, HLCS, HM13, HNRNPAB, HSP90AA1, HSP90AB1, HSPB1, HUWE1, IARS1,
IFT52, IGFBP5, IGSF1, IL6ST, INIP, INSIG1, INTS3, IPO7, IREB2, JMY, KARS1, KAT6A, KAZN, KCNK6, KDM6A, KIDINS220, KIF20B, KMT2C, KPNA4, KRT19, L2HGDH, LAPTM4B, LARGE1, LARP4B, LITAF,
LPP, LTAP1, LZIC, MACROD2, MAGED2, MAGI3, MANEAL, MAP3K2, MAP3K3, MAP4, MAPKAPK2, MARK2, MBD5, MBNL1, MBTD1, MED12L, MED13, MED14, MED4, MEIS3, MEPCE, MGAT4B, MGP, MIB1, MIPEP,
MKI67, MLEC, MLLT10, MLLT3, MLPH, MLXIP, MMAB, MRPL13, MTF2, MTHFD2, MTR, MTREX, MYBL2, MYH14, MYO5C, MZT2A, NAA38, NADK, NCAPG2, NCOA1, NCOA3, NCOA7, NCOR2, NF2, NFATC2IP,
NFATC3, NHERF1, NHS, NHSL1, NMD3, NMRAL1, NOL10, NOL9, NPM1, NR2F2, NT5C3A, NUCKS1, NUFIP2, NUP107, NUP160, NUP210L, NUP58, NXNL2, OLA1, OXSR1, P4HB, PA2G4, PACS1, PARD6B, PBX3,
PCGF6, PCNX4, PCSK6, PDE8A, PDXK, PEDS1, PEX16, PGRMC1, PHGDH, PHTF1, PI4KA, PIK3C2A, PLS1, PLXDC2, PLXND1, PMEPA1, POGZ, POLA1, POLR2D, PPCDC, PPDPF, PPFIA1, PPM1D, PPP1CB, PPP1R12B,
PPP1R13B, PPP2R5E, PPP4R3A, PPRC1, PRELID1, PRKAG1, PRKAR2A, PROC, PRR14L, PRRC2A, PRRC2B, PSMB4, PTPN11, PTPN2, PTPRA, PUM1, PXDN, QRICH1, RAB10, RAB14, RAB1B, RAD51B, RALGAPA2, RANBP10, RANBP17,
RARS1, RB1, RBL1, RBM10, RBM15, RBM23, RBM3, RBM47, RBMX, RBPJ, REEP5, REV1, RFX3, RNF167, RNF168, RNF38, RNFT1, RNFT2, RNGTT, RPL15, RPL18A, RPL19, RPL23, RPL29, RPL37,
RPL5, RPRD2, RPS10, RPS18, RPS27, RPS27A, RPS3, RPS5, RPS6KA3, RPS6KB1, RPS7, RPS9, RSL1D1, SCAP, SCD, SCMH1, SCUBE2, SEC61A1, SEPTIN7, SERPINA3, SF3B3, SFXN1, SHANK2, SHLD2, SIDT1,
SIN3A, SIPA1L1, SLC25A17, SLC25A36, SLC2A13, SLC30A7, SLC31A1, SLC7A1, SMAD3, SMG6, SMIM14, SMYD3, SNRNP200, SNX3, SPG7, SPIDR, SPRED2, SQLE, SRMS, SRPK1, SRSF4, SSU72, STAT1, STK38, STT3B,
STX16, STYXL1, SUCO, SVIL, SYNGAP1, SYT1, SZRD1, TACC1, TAF15, TAF7, TAPBP, TASOR2, TBC1D5, TBCA, TBL1X, TCF25, TENT5A, TET3, THSD4, TIAM1, TLK2, TMBIM6, TMEM120B, TMEM131, TMEM192,
TMEM245, TMPO, TNRC18, TOP6BL, TPD52, TPD52L1, TPM3, TPM4, TRAF3, TRIM25, TRIM33, TRIM37, TRIM56, TRIOBP, TRPM7, TSC22D2, TTF2, TUBB, TUBB4B, TUBD1, TULP4, TXNRD1, UBA3, UBE2I, UBE4B,
UBR3, USP7, UTP14A, UTP18, UTRN, VGLL4, WAC, WDR20, WDR59, WIPF1, WWP2, XPO1, XPO4, XRCC5, YARS1, YTHDF2, YWHAE, ZCCHC8, ZMYM2, ZNF106, ZNF148, ZNF254, ZNF394, ZNF609, ZNF678

Down-regulated or lower (500):
ABAT, ABCA12, ACKR3, ADAM10, ADAMTS19, ADCY1, ADGRV1, ADNP, AFF1, AFF4, AGAP1, AGO3, AGR2, AGTPBP1, AHCYL1, AKAP11, AKAP13, ALCAM, AMFR, ANAPC5, ANKLE2, ANKRD28, ANKRD36C, ANKS1A, ANXA3,
AOPEP, APOD, ARHGAP35, ARID4A, ARID5B, ARPC2, ASCC3, ASPM, ATF6, ATF7IP2, ATOSA, ATP11A, ATP6V1H, BAG6, BANP, BCAP31, BCAS3, BCAS4, BCL9L, BCLAF1, BIRC6, BRAF, BRCA1, BRD7, BRWD1,
BSG, BTBD7, BUB1B, CA8, CADPS2, CALM1, CAMK1D, CAMK2D, CAMSAP2, CANX, CARHSP1, CASK, CASZ1, CBFA2T2, CBX1, CDC25C, CDC42BPB, CDK6, CENPF, CFDP1, CHD9, CHEK2, CLCN3, CLDN7, CLINT1,
CLSTN2, CLTC, CLU, CNKSR3, CNNM2, CNOT2, COP1, COPE, CRADD, CREBBP, CRIP2, CRYBG1, CUL5, CUX1, CYRIB, DCAF5, DCAF7, DCPH1, DCTN5, DDAH1, DDHD1, DDR1, DHCR24, DHRS7B, DHX15,
DICER1, DIP2C, DNASE1, DOP1B, DSPP, DST, DYNC1H1, DYRK1A, ECE1, EIF3E, ELF2, EMCN, ENAH, EPB41L2, EPC1, EPS8L1, ERC2, ERH, ERICH1, ETFA, EVL, EXOC4, EXOC6, EXOC6B, EZR,
FAF1, FANCC, FBXL20, FBXO11, FCHSD2, FGF12, FGF13, FKBP8, FLII, FOXP1, FPGS, FRYL, FUT8, FXYD3, G6PC3, GAB2, GALNT6, GAN, GATA3, GBE1, GFOD1, GLG1, GLRA3, GNGT1, GOLT1A,
GPATCH2L, GPATCH8, GPC1, GPRC5A, GRAMD1A, GREB1, GRN, GSE1, H2AC6, H3-3B, HACD2, HACL2, HDAC8, HDGFL3, HEATR5A, HECW2, HERC2, HIPK2, HNRNPA3, HNRNPH3, HS3ST3A1, HS6ST3, HSD17B4, HSP90B1, HSPA9,
IDH2, IFI6, IGF1R, ILF3, INPP4B, INTS2, IP6K1, IQGAP1, IRX2, ITCH, ITM2B, ITPR2, ITPRID2, ITSN2, JUP, KANSL1, KAT6B, KCNK1, KCNMA1, KCTD3, KDM2A, KDM5B, KHDRBS1, KIAA0232, KIAA0586,
KIF13A, KIF2A, KLHDC3, KLHL20, KMT2A, KMT5B, KRT18, KRT8, KYNU, LCLAT1, LDLRAD4, LGALS12, LGALS3, LHFPL2, LLGL2, LMBR1, LMNB2, LOC112694756, LPCAT1, LRBA, LRCH1, LRCH3, LRIG1, LRP1B, LRRFIP1,
LUC7L, MALRD1, MAN1A1, MAN1A2, MAP4K3, MAVS, MBNL2, MDM2, MECP2, MED13L, MGAT5, MICU1, MON2, MRC2, MRFAP1, MRPS18B, MTSS1, MVD, MYB, MYOF, NAALADL2, NADSYN1, NALF1, NBEAL1, NCAM2,
NCAPD2, NCAPG, NCOA2, NCOR1, NDUFA1, NDUFV3, NECAB1, NEO1, NF1, NFE2L1, NFRKB, NOS1AP, NPAS3, NPNT, NRBP1, NRCAM, NUP98, NVL, ORC5, OS9, P2RX4, PABPC1, PACS2, PACSIN2, PAK4,
PALS1, PARD3, PATJ, PBX1, PCBP3, PCNX2, PDZRN3, PEAK1, PEBP1, PFN1, PHACTR4, PHC3, PICALM, PLCB1, PLEC, PLEKHA5, PLEKHA7, PLK2, PMS1, PPIA, PPIB, PPL, PPM1H, PPP1CA, PPP1R15B,
PPP1R7, PPP3CA, PPP4C, PPP4R2, PRAG1, PRKD1, PRKG1, PRKRIP1, PRLR, PSEN1, PSMA3, PSMD12, PSMD14, PSMD2, PSMD6, PSMF1, PTEN, PTK2, PTPRG, PTPRK, RAB11FIP1, RAB35, RABEP1, RACK1, RAD18,
RANBP2, RARS2, RASA2, RBL2, RDX, RGS17, RGS6, RHEB, RIMKLB, RMND5B, RNASE1, RNASE3, RNF130, RNF213, ROMO1, RORA, RPAP2, RPL30, RPL31, RPL32, RPL35, RPL36, RPLP2, RPRD1A, RPS2,
RPS24, RPS26, RPS6, RPTOR, RXRA, S100A10, S100A11, S100A13, SACK1B, SAP130, SBF2, SBNO2, SCAF11, SCARB2, SCCPDH, SCD5, SCFD1, SDK1, SEC22A, SEM1, SEMA4D, SENP6, SERINC1, SERINC3, SERINC5,
SERPINH1, SET, SETD2, SETX, SF3B1, SFTPA2, SFXN2, SHROOM2, SIPA1L3, SKAP2, SKIC3, SKP1, SLC24A3, SLC25A32, SLC35F5, SLC38A1, SLC39A6, SLC43A2, SLTM, SMARCA5, SMARCC2, SMC4, SMG1, SMG5, SMURF1,
SND1, SNTB2, SNW1, SNX14, SOS2, SPAG9, SPATA17, SPDEF, SPECC1, SPG21, SPICE1, SPOP, SPOPL, SPTBN1, SPTLC2, SQSTM1, SREBF2, SRGAP1, SRRM1, SRSF11, SRSF9, SSBP2, ST3GAL3, STAU2, STK24,
STXBP5, SUFU, SULF1, SYT12, TAF13, TBC1D9, TBK1, TBL1XR1, TCF20, TET2, TFF1, THBS1, THRB, TMCC1, TMEM117, TMEM131L, TMEM150C, TMEM184A, TMEM64, TNK2, TNRC6B, TOB1, TOB2, TOM1L2, TOR1AIP2,
TPR, TRAPPC10, TRAPPC8, TRIO, TRPS1, TTC19, TTC3, TUG1, TUT7, TXNIP, TYW1B, UBAC2, UBB, UBE2H, UBE3A, UBR2, UBR5, UGCG, UGGT1, UIMC1, UNK, UPF2, USP25, USP3, USP32,
USP34, VEZT, VMP1, VPS35, VPS72, WASHC5, WBP1L, WDFY3, WDR45B, WDR82, XRCC1, XRN2, YEATS2, YME1L1, ZFAND3, ZHX3, ZNF217, ZNF292, ZNF407, ZNF431, ZNF512B, ZNF518A, ZNF652, ZNF654, ZSWIM6
